Organism: Homo sapiens
Source: Harmonizome dataset NIBR DRUG-seq U2OS MoA Box Gene Expression Profiles
Set type: drug perturbation
Association: gene-drug perturbation associations by differential expression of gene following drug perturbation
Measurement: gene expression by RNA-seq

Increased expression (4):
RPL37, RPS21, RPL38, RPLP1

Decreased expression (1):
MAGED1

Set: BD-68-PM33_0.1uM
Dose=0.1uM, Crt 0066101, protein kinase d inhibitor targeting PKD1 (Novartis, 136189563)
Link: https://pubchem.ncbi.nlm.nih.gov/compound/136189563
